# AT7519_A-172

Organism: Homo sapiens
Source: Harmonizome dataset Tahoe Therapeutics Tahoe 100M Perturbation Atlas
Set type: drug perturbation
Association: gene-drug perturbation associations by differential expression of gene following drug perturbation
Measurement: gene expression by RNA-seq

AT7519 perturbation in A-172 cell line (Tahoe Therapeutics)

Increased expression (100):
DCBLD2, AKAP12, PODXL, IGFBP3, NAV1, AHNAK, MAP1B, CACNA2D3, LOX, TRIO, CD44, DST, COL5A1, ADAMTS6, HIVEP3, B2M, ITGA2, POTEF, STAT1, ANXA2, PLOD2, RSAD2, MX2, COL3A1, ASPH,
COL8A1, SAMD9, GLIS3, RIGI, EIF2AK2, SPTBN1, THBS2, RNF213, MBNL1, SUCNR1, COL5A2, HSP90AA1, TFPI, HSP90AB1, IFIT3, SP100, ERRFI1, ZBTB20, TMSB4X, VEGFC, KCNQ5, LDHA, MACF1, CDH13, SEPTIN9,
PLAT, FN1, VIM, LAMC1, PRSS23, VCL, SERPINB6, LMNA, WWTR1, MB21D2, DOCK5, RUNX1, HNRNPA2B1, CRIM1, TPM3, EFNA5, IQGAP1, NEK7, PITPNC1, CDK6, LAMB1, NUCKS1, CENPF, SPTAN1, CUX1,
DKK3, PTPN14, MYADM, DGKG, PARP14, IFI16, PLXNA2, NT5E, PSD3, RNF144A, LHFPL2, LPP, DCLK2, CEP170, NHS, FSTL1, EXT1, TPM4, LRRC17, GAPDH, SPDL1, TAOK1, PGK1, SH3KBP1, RRM2

Decreased expression (100):
HSPA5, MT2A, TMSB10, NDRG1, RPL37A, RPS6, KCNMA1, RPLP2, PTMA, TPT1, RPS3, ABI3BP, TIMP2, RPL28, RPS24, FTL, RPL23, SQSTM1, MDM2, RPL31, ZFP36L1, HSP90B1, RPS12, RPS19, P4HB,
RPS8, RPL36, RPL35A, RPL26, CSTB, RPS27A, RPLP1, RPL11, RPS13, EIF1, RPL12, GOLGA4, SLC25A37, RPL9, WSB1, CDPF1, RPS27, RPS23, RPS17, RPS16, RPL37, NAV2, DDIT4, CD109, RPS25,
RPS29, RPS14, IARS1, S100A11, HNRNPH1, MNT, ABCA1, RPS21, PRKAG2, MKNK2, RND3, RPL7A, RNMT, RPS15, RPL34, RPS20, RPL38, ULK1, CTSD, RPL36A, FOSL1, ADM, RPL27, FAM107B, RPL17-C18orf32,
RPL27A, POLR2A, UPP1, RPS11, CD81, SCD, DTNA, TTC3, RPL5, RPL19, PDXK, MMAB, RPL35, ANKRD1, OCIAD2, ESYT2, PEA15, IL32, RACK1, RABGEF1, SLC2A3, FGFR1, RAB7A, RPL13A, GLRX
